Organism: Homo sapiens
Source: Enrichr library L1000 Kinase and GPCR Perturbations
Set type: genes differentially expressed after knockdown, knockout, mutation or overexpression of the named gene
Resource: https://clue.io/

Up-regulated or higher (300):
AAK1, AARS1, ACAP2, ACOXL, ACSBG1, ACSL6, ADAM10, ADAMTS20, ADCY8, ADRA1A, AGBL3, AMBRA1, AMELX, ANKMY1, ANKRD36BP2, ANO2, APC, AQP1, ARHGAP11A, ASMT, ATAD5, ATF7IP, ATP1B4, ATP2B3, ATP6V0A2,
ATXN3, B4GALNT1, B9D1, BAIAP2, BBS9, BLMH, BMP3, BPESC1, BTC, C14orf93, C5AR2, CATR1, CCDC134, CCDC144A, CCDC82, CCDC87, CDC40, CDKN2D, CDY1, CENPC, CEP72, CFAP43, CHML, CHRNB3, CLUL1,
COLQ, CRHR2, CSNK1G1, CT62, CTAGE1, CTIF, CYSLTR1, DCAF4, DDIT4, DDR1-DT, DHDDS, DIAPH3, DKFZP434C153, DLGAP2, DOCK9, DRD3, DTNB, EDN2, EFNA4, ELAVL2, EXOC6B, EZH1, FAM13C, FAM182A, FAM204A,
FAM224A, FBXO4, FKRP, FLJ11292, FLJ13224, FLJ20712, FLJ21369, FMO6P, FZD8, GADD45GIP1, GARNL3, GCM2, GFM1, GLRA3, GNPTAB, GON4L, GP5, GP6, GPR107, GPR12, GSTCD, GYPE, HCG9, HMGCS1, HNF4G,
HNRNPA3P1, HRH4, IFNA10, IFNA16, IFNA2, IFNA8, IGF2R, IL17A, IL3, INSIG1, IRGQ, ITGB1, KIF24, KIF3A, KNL1, KPLCE, KRT19P2, KRT35, KRTAP4-7, KRTAP9-9, L3MBTL1, LCOR, LHCGR, LINC00115, LINC00474,
LINC02249, LOC100127886, LOC100131532, LOC100505960, LOC1720, LOC257152, LOC79999, MAGEB3, MAML3, MAN1A2, MAP3K7, MED9, MGC13053, MGC4859, MKRN3, MLLT10, MROH9, MS4A2, MTNAP1, MTNR1B, MTRF1L, MTUS2, NCAN, NF1, NF2,
NGDN, NOP14-AS1, NOX3, NPHP1, NPY4R, NSUN7, NTRK3, OLAH, OR11A1, OR2B6, OR2J2, OR2J3, OR2W1, OR3A1, OR3A3, OR7A10, OR7A17, OSGIN2, PANK3, PAX4, PCDH11Y, PCDHB17P, PCDHGA11, PCNX1, PDC,
PDE6C, PDPR, PEX11B, PHF14, PHF24, PI4K2A, PIK3R4, PKD2L2, PLA2R1, PPARG, PPBPP2, PRKAA1, PRKCG, PRMT2, PRO2012, PRX, PTH, PTPN12, PTTG2, QPCTL, RAB6B, RAB9BP1, RAD21L1, RARS2, RAVER2,
RBM12B, REPS1, RFC1, RGS12, RIF1, RNF17, RPGR, RPL18, RPL3, RPS14, RTF1, SAA3P, SCAI, SCARB1, SCCPDH, SCN11A, SCN7A, SEMA4F, SEPHS1, SH2D3C, SIGLEC8, SIRT4, SLC25A16, SLC25A30, SLC2A4,
SLC4A10, SLC4A5, SLC5A4, SLC7A5, SLC9A6, SLCO1A2, SMARCA4, SMIM14, SMIM8, SNX29P2, SPAG7, SPATA31F2P, SPICE1, SPTLC3, SQSTM1, ST3GAL2, STEEP1, SUV39H2, SYCE1L, TAAR2, TAPT1, TAS2R13, TAS2R14, TAS2R16, TAS2R7,
TAS2R8, TBC1D29P, TBR1, TEX12, TIGD6, TIMM8A, TLL1, TLX2, TMEM212, TMEM41B, TNIP2, TRAV8-3, TRMT44, TRPM1, TRPM3, TRPV1, TSR3, TTBK2, TTC23, TTLL5, TTTY2, UBTF, ULK4, USH2A, USP22,
USP49, VENTXP1, VHL, WDR25, WDR76, WRNIP1, XCR1, ZBTB14, ZBTB33, ZBTB7C, ZFYVE9, ZIC4, ZNF234, ZNF287, ZNF355P, ZNF362, ZNF484, ZNF500, ZNF674, ZNF770, ZNF780B, ZNF80, ZNF81, ZNF835, ZNRD2

Down-regulated or lower (300):
ABCC8, ABTB2, ACADS, ACKR2, ACTL7B, ADGRB2, ADRA1D, ADRB1, ALLC, ALX3, AMBN, AMELY, AMPD3, ANGPT4, APOBEC3G, ARC, ARR3, ART1, ASMTL-AS1, ASPHD1, ATF6B, ATXN7L1, AURKC, AVPR1B, AVPR2,
BFSP1, BMP8B, BRD7P3, BTRC, C1orf159, CA5BP1, CACNA1G, CAD, CAPN5, CARD9, CATSPERG, CATSPERZ, CBX8, CCDC28B, CCDC57, CCDC85B, CCND3, CDCA8, CDH10, CDK13, CDKL3, CEACAM3, CFAP70, CFL1, CHRNA10,
CHRNA2, CHRND, CNGB3, CNPPD1, CNTN1, CRADD, CREB3L1, CRYAA, CRYBB2, CRYBG2, CRYGA, CRYGC, CSF2, CSF3, CST8, CYLC1, CYP2A7P1, DDX25, DHX58, DNAJA4, DNAJB12, DNM1, DPYSL4, DSC2, DYRK1A,
DYRK1B, ECE2, ELAC1, EPCIP, ETV3, EVI5, EYA3, FBXO40, FBXO41, FBXW10B, FCN2, FGF6, FNDC8, FOXE3, FRMD8, GALR1, GCGR, GEMIN7, GFOD3P, GJD2, GNG4, GPR135, GPR50, GPR52, GRIP1,
GRM4, GSTT4, GTPBP1, HAP1, HCN2, HCRTR1, HNF1A, HOXA6, HRH2, HS3ST3B1, HTR5A, HTR6, HTR7, IBA57, ICA1, ID2B, IGHG1, INPP1, INSRR, IPPK, IRF5, IRGC, IRS4, KAT8, KCNA2,
KCNAB3, KCNC4, KCNH1, KCNQ1, KCNQ3, KDM4D, KIF25-AS1, KLHL1, KRT9, KRTAP5-9, LGALS13, LILRA1, LILRA5, LINC01565, LOC100130741, LOC100131510, LOC100506571, LOC400084, LOC441601, LYZL6, MADD, MAP3K10, MARK2, MBL1P, MC3R,
MELTF, MOS, MPC2, MTA1, MTHFR, MTMR8, MUC8, MUSK, MYL7, MYT1, NACA2, NDUFB4, NEUROD6, NFYC, NKX6-1, NLGN3, NOVA2, NPAS3, NPPA, OAZ3, OBSCN, OR1A1, OR2H2, OTUD7B, PACRG,
PAK4, PCBD1, PCDHB1, PDE11A, PDGFB, PDK3, PGK2, PHKG1, PHLPP2, PI15, PIDD1, PIWIL2, PKD2L1, PKP3, PLCB2, PML, POFUT2, POLL, POM121, POM121L9P, POU3F1, PPARD, PPFIBP2, PPP1R17, PPP1R2C,
PRAMEF11, PRDM13, PRKACG, PRKG2, PRM1, PSG7, PSORS1C1, PTDSS2, PTPN6, RAB3D, RAB4B, RARB, RBMXL2, RFPL3, RGR, RHO, RIMS2, RNH1, RPL3L, RPL7A, RPS10, RPS3A, RPS4X, RSPH6A, RXFP3,
S100G, SARDH, SBNO2, SCLY, SCN5A, SEMA3B, SGK2, SHH, SIGLEC7, SIPA1L3, SLC37A1, SLC66A1, SLC9A1, SMARCD1, SMG6, SMPD1, SMURF1, SOAT2, SOX2, SPAG11A, SPDEF, SPR, SRC, SRF, SRRT,
ST20, STIM1, SYCP1, SYDE1, SYNGR3, SYNGR4, TAAR3P, TBC1D22A, TBX10, TBX19, TCP10L3, TERF2IP, TEX13B, TEX28, TKFC, TNK2, TNKS, TNP1, TOPBP1, TPT1, TRIM46, TRPC7, TRPM8, TSKS, TSPY1,
TSSC4, TTLL3, TUB, TXNDC9, U2AF2, UCP3, UPK3A, URB1, VAX2, VPS53, WDR59, WEE1, WNT1, ZFR2, ZFX, ZNF143, ZNF24, ZNF276, ZNF280B, ZNF282, ZNF335, ZNF614, ZNF669, ZP2, ZXDC

Gene set: MAPKAPK3 knockdown 96h HCC515
